Organism: Drosophila melanogaster
Source: BioGRID ORCS
Library: CRISPRn (Perrimon, 2018) (CRISPRn, knockout, Cas9)
Format: Pool, negative selection
Genes scored: 13651
Analysis: MAGeCK-MLE
Hit criterion: Score.1 (Z-score) < -3.99
Study: Viswanatha R (2018), PMID 30051818

Hits (1235):
B52 RpL39 Mes2 Vha16-1 RpS9 Rho1 CG7564 CSN4 dUTPase su(f) sesB sau pzg Archease RpL32 Hsc70-4 RpL28 RpS29 E(bx) RpL23 shep Polr1F eIF1 ATPsynC RpL3
Sps1 CG6701 sbr CtBP SmD3 CG17683 gfzf pAbp AGO2 Pdhb Ntf-2 CG43188 CG5757 shi mRpL33 Torsin Dcr-2 Nop10 MED21 eIF3g1 Arf6 sta anne mRpL20 Ptip
bbc FBgn0003887 RpS26 Desat1 blanks Rab1 Prosalpha6 pnt Tom40 lmgA Psf2 La kra VhaPPA1-1 RpS16 Cbp80 Arf4 Hsp110 Pect Gp210 pelo Caf1-55 Bcs1 srp Fis1
RpS15 RpL36A CG3527 Mtch ATPsynG RpS18 ND-B16.6 CysRS scny baf FBgn0000409 Hsp83 RpL15 bur Fen1 Hsc70-3 Spc105R eIF1A l(2)09851 drk fs(1)h CG32344 RpL7 RpL38 RnrS
14-3-3zeta Lamtor5 san Trf4-1 Nup98-96 Polr2K Pp2A-29B sqd mRpL28 osa RpS4 Tbca mod(mdg4) DCP1 CG14414 Prosalpha2 CG43736 ATPsynbeta TfIIB Gale mahj Df31 mRpL2 SkpA FBgn0000556
eIF2gamma Cdc23 Mvl Sumo Cpsf160 ash2 ND-49 Cul3 Cdk1 ftz-f1 hyx hrg Sam-S VhaAC39-1 CkIIbeta mRpL18 CG7099 CG11679 GATAd ATPsynD mRpS34 Dhps Pmm2 Nelf-A kay
emb Polr2H TfIIA-S FBgn0032915 RpL4 CG7246 Rpp20 Prx6b CG2685 Br140 Cdk2 Mtr4 CG12379 APP-BP1 CG7483 Sf3b2 slmo RpS6 UQCR-14 Dhdds RpL10 CycE RpL24 Droj2 CkIalpha
Pglym78 Npl4 CG31710 SNF4Agamma Rab5 eIF3b Pis Ald1 eIF3f1 Polr2E Abi Tif-IA Rbcn-3B CHES-1-like porin RpL40 Pdk1 Shc RpS25 MRG15 SREBP Boh2 CG42307 CkIIalpha RpS27
CG2021 Fum1 CG14270 CG7849 Nup154 Hph CCT2 Bug22 upSET eIF4E1 MED10 slmb wds RpS27A Ankle2 UbcE2M CG9410 mRpL4 Arp2 M1BP Idi mtSSB CG7006 RpL30 velo
r2d2 sgg Cam Fim ND-MLRQ fzy Arp3 CG4036 CG1703 Gclc Polr2D CG31957 CCT1 gammaCOP eEF5 RanGAP CG7791 Spx SMC5 IntS11 RpLP0-like eIF4H1 Uba4 Pvr Ssrp
AsnRS RN-tre CG34183 Hcf ND-MNLL MED18 E(Pc) RPA2 Sgf11 beta'COP geminin MED8 RpL19 RpLP0 Pop2 l(1)G0289 bora Tmem63 CG13220 CycK dare Nup188 Usp39 RpL8 CG17883
RpS15Aa mRpS29 Taf4 CG1603 Lint-1 RpS30 tws Tim17b noi CG2926 Prosalpha4 CG16734 CG8298 mRpS23 TfIIFbeta Trmt6 Spase25 egh Shmt Dp CycD Larp7 Hrb27C RpS5a Ran
l(2)05714 Rint1 bun Fdx1 Klp61F emc fray RNASEK Su(var)2-HP2 ttv omd Nup43 cbc Bre1 me31B mRpL30 SCAR Taf2 CG8461 mRpL15 pths eIF3e Doa Rab7 LSm3
snRNP-U1-70K tsu Pi4KIIIalpha fru kin17 Upf1 kuz CG7182 ppan strat RPA3 r CG10628 IleRS-m CG12768 E2f1 Pop5 CG10395 drn eff Las Sf3b6 Ykt6 Snup Nacalpha
lola CG4119 CCT5 Taf6 NdufA3 Chc SmE koko Nup160 mRpL17 MCTS1 br msps lark RpS23 GlnRS Dis3l2 CG3071 MTA1-like RpL13A CG11920 SmF unc-45 Ocrl tou
Lamtor2 Cpsf5 Elp1 CG14641 Mi-2 path Pgd IntS6 CG14803 mxc Wdr82 RpL17 Elys Cdk4 IntS2 RpS20 rept eIF2alpha Fs(2)Ket Pep mRpS24 Taf8 Pfdn2 SH3PX1 ATPsynE
pst pum CG16935 Dhfr Polr1A Tsen34 HipHop Cul1 DENR RFeSP Ns2 ND-15 Zpr1 mRpL55 Arp6 CG17233 defl lncRNA:CR43337 CysRS-m Nup75 mRpS21 Grip91 Nup358 CycH Dbp45A
Pcf11 COX6B Rpe Mpcp2 Tom20 Uxt Vps11 eIF3h Prps Su(var)3-9 CCT3 RpS11 Vps4 Trxr1 HDAC3 Nmnat Dsor1 RNaseZ CG33229 SCaMC nebu KdelR Myc rnh1 eEF2
CG13901 AGO1 CG45089 Ssl1 crp rad50 ATPsynF CG33217 Zn72D Cbp20 zetaCOP CG8490 CG9784 CG14817 eco awd Pp4-19C gw mRpS18B Nfs1 Ubr3 eEF1gamma PyK CG31368 CG13365
MAGE mRpL11 CG14712 Maf1 CG32708 Prat Zfrp8 mdy nsl1 Elp6 Rbbp5 RpL35 BRWD3 Cenp-C mRpL39 CCT6 ATPsynB Hrd3 Ubr1 akirin Srp54 CG8326 Scamp CG8142 Scox
Atpalpha vlc pira Elp3 dgt5 Irk1 Saf6 CG9288 rush mRpS11 Rtel1 CSN7 Pdrg1 Eip75B AlaRS mRpL52 SNRPG Vps36 CG42376 Sec61alpha trc CG32576 CG12659 CG8777 robl
eIF4A Srp54k CG10222 RnrL Scsalpha1 Usp7 Karybeta3 pie Not3 Tsen54 CG11267 Tfb1 ps Roc1a ct FBgn0261882 CG12746 Slmap Hinfp Pi3K68D eRF1 Dad1 Mvb12 CG1463 rod
mRpS25 Upf2 Kap-alpha3 TfIIS RpS10b udd Uxs CG14805 CG4849 CG9705 Det FBgn0000054 CCT4 Vha55 RpL27 senju Coq3 CG7065 CG1965 Prosalpha7 Su(z)12 RpL27A xmas CG4806 Mdh2
chinmo mRpL9 bys CG10565 RpL7A CG3815 mRpL40 ND-B22 mRpL34 Rpt3 RpL13 UGP Spt6 PMCA Lsm10 Rrp45 MED28 CG31229 Orc6 Arc1 RpS19a Cdk12 eIF2Balpha CG14647 CycA
CG17776 Asciz Slik Datp Ubc6 p53 Mgtor ras Sap130 Sod1 CG18178 mRpL38 Prosbeta1 Prosbeta4 Prx6c Rox8 Rm62 CG1677 heix Ubi-p63E pes DNAlig3 faf Act42A Incenp
PrBP HDAC1 mfrn Cpsf6 trbl snf Arpc2 Saf-B csw msk Ahcy CG17574 Cul4 Phb2 Suv3 CG5608 Nprl3 Uev1A mRpL43 CG1360 U2A Ak6 DCTN6-p27 Sec24AB Mybbp1A
MetRS LSm7 PI31 RpL34b Ctps Hmbs Aos1 how CG13126 MESR4 Coa7 Mvd His2Av Naa20A Ddx56 Ts S1P vtd Tfb4 UQCR-C2 bor pnr CG13202 pav Grx3
psq Alg11 foi polo EcR TyrRS-m Arf1 nmd spartin Adss Bap111 Sf3a1 pps Rbm13 raw XNP Pitslre gny Fgop2 GPHR Pgls Ino80 UQCR-C1 Ctf4 sno
CG17486 Rrp6 RpL35A Taf1 ND-PDSW hoka CG1738 CG7879 CG42496 Klp67A Nurf-38 Echs1 Psf1 pch2 Nup93-2 twr ND-ACP Pop1 Prp40 CRIF heph CG12343 Yeti tral Raf
Sin3A CG2100 ZnT41F Spf30 RpL21 chic RpS28b mad2 RpL9 ReepA Srp14 Sras hang Ranbp21 sub eIF4E6 Cdk7 MagR blw CG6878 prel Vps16A CG3335 mRpL42 Nubp1
step hyd FASN1 Gnf1 CG8578 CG33939 CG42380 RpL14 ix l(2)34Fd Tim10 U2af50 Arl8 CG13807 Gprk1 Calr DCTN5-p25 CoRest nej vib CG13299 CG4942 Tim9b CG9175 Pen
alpha-Man-Ia promL eIF6 ap Fdx2 mRpL1 Pp1-87B ebi CG33230 mRpS5 Prim2 Mcm6 Set8 Cdc6 mri CG33303 Ubc2 Kmn2 GCS2alpha Not11 Usp10 Kmn1 cbt alphaTub84B CSN1b
dmt CG2017 Orc5 Kcmf1 Acsl ThrRS CG9667 Sec23 CG9609 APC10 Src42A ncm CG4278 Uba2 Taf3 Bap55 CG4619 Klp3A CG11970 Dbp21E2 ND-B18 pre-mod(mdg4)-E E(var)3-9 Ccdc56 IntS4
su(w[a]) AsnS Ero1L snama HP1b Pdp Orc1 FoxK l(1)10Bb Pcyt1 Prosbeta3 Prp19 dgt3 vig2 Prosbeta7 prg PCID2 FBgn0019886 Dlic CG3817 ksr DhpD RpL10Ab CG10139 Drp1
Rheb CG12744 FBgn0036615 l(1)G0020 CG14985 alphaSnap Grip75 Tailor FBgn0086899 Vps39 Spase12 eIF3k Mst77F Stt3B Larp4B Dph4 CG33331 mEFG1 endos atms Ctu2 Marf Pabp2 asun Prx4
Nipped-A MED15 ND-SGDH Eb1 Su(Tpl) Atg18a dbo Cks30A MEP-1 CG11983 CG11779 Rbf Polr1D E2f2 dwg ksh Nrd1 Vps16B CG32176 ctrip lin-52 Mtr3 Elp5 Tim23 Non3
RpL23A IleRS Grip71 CG10866 tea Pisd CG2931 l(3)73Ah mIF3 Bdbt Bub3 SmD2 CG3760 Dora mRpS18C mRpL21 Pus7 CG14710 CG42516 gwl Dhx15 Jon99Cii mars bel CG2247
CG8833 Bka mute UQCR-6.4 LeuRS-m Oda Rpn11 Ids ND-39 Tdg CG13895 Mps1 Sec61beta x16 CG40191 flw eIF3a CG16736 CG9706 mask wda mRpL49 CG31523 Axud1 CG7987
lwr Sugb fmt CG9799 spt4 RpLP1 fand Sem1 rl aurA NAT1 p47 ClpX CG5245 LSm1 CG13390 Ccm3 l(3)neo43 Bsg CG10466 Tpl94D ZAP3 RpS12 Rpn5 beg
Spt7 CSN5 COX5B iotaTry CG13784 mRpS14 mRpS9 CG17726 lectin-28C kud Rpn8 ver BubR1 fbl SCAP Polr2J CG7430 DIP2 CG8036 Gart Cks85A TER94 Rev1 Sdc Pfdn6
hoe1 cal1 Baldspot ubl lds gro Hat1 FBgn0003732 Spase22-23 CG13926 CG16743 Dh44-R2 pds5 Ars2 Dsp1 Lis-1 REG ush Haspin elg1 ldbr CG9616 hoip CG12012 Rpn7
CG17490 CG42806 ScsbetaA Ciz1 Spt20 feo Ote tud ari-1 Ripalpha CG4768 CG5567 CG17760 mst UQCR-11 CG1640 Mlp84B CG9289 Mad1 mus302 Tango8 pit RpS2 dco Rab8
Mtpbeta Wwox AP-1-2beta dnc CG3939 CG9393 Bet3 Gk2 e(y)2 CG42597 CG4679 RpL26 CG15160 Urm1 Taf9 Noc3 Ada2b CG10055 shn Trs20 CG5003 CG45546 CG12945 Rnp4F CG5214
Pdha CG17230 Stlk CG6712 Ythdc1 Pop4 CG34236 CG2656 Srp19 CstF64 crq CG3764 cl pix Pus10 dgt2 CG10681 CG8043 RpL31 Csl4 CG8321 Cap-G Gpdh1 kis mRNA-cap
Wdr33 mth CG9143 Dek MED9 mRpL37 botv CG31817 Ip259 SMC6 PNUTS Sse gzl Pyroxd1 Sys1 Pex5 CG4882 CG9921 ave Blos1 AIF CG42497 Rrp5 scat DCP2
Dlc90F ND-20 CG15747 CG2182 CG42779 shtd CG8545 CG6901 Pmvk CG3402 woc Eno Dera YME1L Ubc7 CycY Ugt304A1 CG18858 Cog1 CG10324 Trf2 CG1578 CG3061 CG9674 CG15673
Ndc1 CG7506 Fpgs1 Reg-2 Kdm5 CG5664 CG11839 Nlp deltaCOP TyrRS Plap inv CG4880 CG17359 mTTF mRpS10 sloth2 chif nero CG5727 grp CG34107 spn-B CG14721 CG13667
Uba5 CG9776 Rtc1 Rae1 nonC mtTFB1 prod Ctu1 CG14882 CG7394 gammaTub23C Cka chb Obp18a CG8646 RpS3A rngo edl CG30349 CG3793 CG1213 Or47b Frl Cap-D2 l(2)37Cd
Drs Dph1 mTor Tsr1 CG12643 Nulp1 Trs33 gish CG6015 CG7970 CG44013 Trmt61 Pngl CG7601 Shab Nxt1 CG7728 CG6230 CG14464 BckdhB CG6106 RAF2 nonA Tango14 CG1575
TBC1d7 Csgalnact Vti1a Ras85D rin betaggt-I CG7194 Nipped-B Diap1 sPLA2

Screen: Cell-essential genes in S2R+
Cells: S2R+ (Drosophila melanogaster cell line)
Setup: Timecourse, 45 Days
Phenotype: cell proliferation
